CPC016 A549 24H-cis-(z)-flupenthixol-10.0
Homo sapiens, Enrichr library LINCS L1000 Chem Pert

Set type: genes differentially expressed after treatment with a drug or compound
Resource: https://clue.io/

Up-regulated or higher (49):
- DNTTIP2 (deoxynucleotidyltransferase terminal interacting protein 2)
- ICAM2 (intercellular adhesion molecule 2)
- BBS4 (Bardet-Biedl syndrome 4)
- ADRA1A (adrenoceptor alpha 1A)
- ALG12 (ALG12 alpha-1,6-mannosyltransferase)
- DEXI (Dexi homolog)
- NAXD (NAD(P)HX dehydratase)
- ATN1 (atrophin 1)
- MLEC (malectin)
- FRZB (frizzled related protein)
- INTS9 (integrator complex subunit 9)
- CCDC144A (coiled-coil domain containing 144A)
- TANC2 (tetratricopeptide repeat, ankyrin repeat and coiled-coil containing 2)
- AAK1 (AP2 associated kinase 1)
- DSG2 (desmoglein 2)
- FN1 (fibronectin 1)
- DTL (denticleless E3 ubiquitin protein ligase adapter)
- UBR7 (ubiquitin protein ligase E3 component n-recognin 7)
- UBQLN2 (ubiquilin 2)
- CASP6 (caspase 6)
- IL16 (interleukin 16)
- STX1A (syntaxin 1A)
- DNAH3 (dynein axonemal heavy chain 3)
- INF2 (inverted formin 2)
- PMAIP1 (phorbol-12-myristate-13-acetate-induced protein 1)
- CPD (carboxypeptidase D)
- CBLL1 (Cbl proto-oncogene like 1)
- BAX (BCL2 associated X, apoptosis regulator)
- PPFIBP2 (PPFIB scaffold protein 2)
- CHRDL1 (chordin like 1)
- BATF (basic leucine zipper ATF-like transcription factor)
- HUS1 (HUS1 checkpoint clamp component)
- ABI2 (abl interactor 2)
- LRPAP1 (LDL receptor related protein associated protein 1)
- POLR2I (RNA polymerase II subunit I)
- PRKCI (protein kinase C iota)
- NCR1 (natural cytotoxicity triggering receptor 1)
- DHRS9 (dehydrogenase/reductase 9)
- EDA (ectodysplasin A)
- EMILIN1 (elastin microfibril interfacer 1)
- DNAJC9 (DnaJ heat shock protein family (Hsp40) member C9)
- PRPF4 (pre-mRNA splicing tri-snRNP complex factor PRPF4)
- ING1 (inhibitor of growth family member 1)
- ZW10 (zw10 kinetochore protein)
- GOLGA2 (golgin A2)
- SNHG20 (small nucleolar RNA host gene 20)
- EXT1 (exostosin glycosyltransferase 1)
- FRMPD1 (FERM and PDZ domain containing 1)
- ABL1 (ABL proto-oncogene 1, non-receptor tyrosine kinase)

Down-regulated or lower (29):
- ST3GAL6 (ST3 beta-galactoside alpha-2,3-sialyltransferase 6)
- CCND3 (cyclin D3)
- COL8A1 (collagen type VIII alpha 1 chain)
- CACNA1I (calcium voltage-gated channel subunit alpha1 I)
- ADCK2 (aarF domain containing kinase 2)
- GTPBP4 (GTP binding protein 4)
- LRP10 (LDL receptor related protein 10)
- HOXB8 (homeobox B8)
- BLK (BLK proto-oncogene, Src family tyrosine kinase)
- EML3 (EMAP like 3)
- ADAMTS7 (ADAM metallopeptidase with thrombospondin type 1 motif 7)
- ATP5MJ (ATP synthase membrane subunit j)
- PNLIPRP2 (pancreatic lipase related protein 2 (gene/pseudogene))
- GM2A (ganglioside GM2 activator)
- CCDC40 (coiled-coil domain 40 molecular ruler complex subunit)
- DCPS (decapping enzyme, scavenger)
- ABHD2 (abhydrolase domain containing 2, acylglycerol lipase)
- ARHGAP25 (Rho GTPase activating protein 25)
- DHRS2 (dehydrogenase/reductase 2)
- ASAP3 (ArfGAP with SH3 domain, ankyrin repeat and PH domain 3)
- APOOL (apolipoprotein O like)
- CCDC33 (coiled-coil domain containing 33)
- NR2F6 (nuclear receptor subfamily 2 group F member 6)
- DCP1A (decapping mRNA 1A)
- C6orf62 (chromosome 6 open reading frame 62)
- ITGB3 (integrin subunit beta 3)
- ETHE1 (ETHE1 persulfide dioxygenase)
- IL6ST (interleukin 6 cytokine family signal transducer)
- RARB (retinoic acid receptor beta)
